Organism: Homo sapiens
Source: Enrichr library LINCS L1000 Chem Pert
Set type: genes differentially expressed after treatment with a drug or compound
Resource: https://clue.io/

Up-regulated or higher (99):
ACTG2, ADGRG2, ADH1B, ANK3, APOD, ARID5B, ARL6IP5, AUTS2, BCL6, BNIP3L, BTG1, C7, CBLB, CCNG2, CDH1, CDKN1B, CFD, CFH, CHI3L1, CHIC2, CHRDL1, CLEC7A, CLU, CRYAB, CXCL12,
CXCL13, CXCR4, DAAM1, DEPTOR, EAPP, EFNA1, F11R, FKBP5, FOXO3, GBP2, GLUL, GPM6B, GPX3, GPX4, GSTA4, GULP1, H2BC5, HAPLN1, HBP1, HERPUD1, HOXA5, IGF1R, IKBKE, IRS2, ITM2A,
KCTD12, KLF9, KLHL24, KRT15, KRT7, LY6E, ME2, MED13L, MGP, MTSS1, MTUS1, MYH11, NFIB, NFIL3, NR3C1, NUPR1, PAPSS2, PEG10, PLA2G2A, PLAAT4, PSAP, PTEN, PTGIS, PTK2, RBM47,
RELN, RGS1, RIOK3, RPS11, RUNX1T1, SCGB2A2, SCNN1A, SERPINA3, SKAP2, SOX4, SRD5A1, ST6GALNAC2, SYNE2, TBC1D4, TFPI, THBS1, TLE1, TMT1A, TPD52L1, TRAM1, TSC22D3, TXNIP, VCAN, ZNF277

Down-regulated or lower (71):
- RPIA (ribose 5-phosphate isomerase A)
- SPINK1 (serine peptidase inhibitor Kazal type 1)
- CXCL8 (C-X-C motif chemokine ligand 8)
- FOSL1 (FOS like 1, AP-1 transcription factor subunit)
- PNP (purine nucleoside phosphorylase)
- NOP56 (NOP56 ribonucleoprotein)
- LYZ (lysozyme)
- BYSL (bystin like)
- MYC (MYC proto-oncogene, bHLH transcription factor)
- DACH1 (dachshund family transcription factor 1)
- MAFF (MAF bZIP transcription factor F)
- PI3 (peptidase inhibitor 3)
- GNAS (GNAS complex locus)
- SLC20A1 (solute carrier family 20 member 1)
- HSPH1 (heat shock protein family H (Hsp110) member 1)
- S100A8 (S100 calcium binding protein A8)
- SYNCRIP (synaptotagmin binding cytoplasmic RNA interacting protein)
- CDCA4 (cell division cycle associated 4)
- CTPS1 (CTP synthase 1)
- FJX1 (four-jointed box kinase 1)
- PHLDA2 (pleckstrin homology like domain family A member 2)
- PPRC1 (PPARG related coactivator 1)
- EREG (epiregulin)
- EGR3 (early growth response 3)
- PPIF (peptidylprolyl isomerase F)
- EGR2 (early growth response 2)
- DUOX2 (dual oxidase 2)
- SATB2 (SATB homeobox 2)
- SRSF7 (serine and arginine rich splicing factor 7)
- MAT2A (methionine adenosyltransferase 2A)
- IL1B (interleukin 1 beta)
- SERPINB2 (serpin family B member 2)
- SPRR1A (small proline rich protein 1A)
- HBEGF (heparin binding EGF like growth factor)
- IER3 (immediate early response 3)
- SPRY4 (sprouty RTK signaling antagonist 4)
- SPRR3 (small proline rich protein 3)
- HMGA2 (high mobility group AT-hook 2)
- JMJD6 (jumonji domain containing 6, arginine demethylase and lysine hydroxylase)
- DUSP6 (dual specificity phosphatase 6)
- ECM1 (extracellular matrix protein 1)
- ID1 (inhibitor of DNA binding 1)
- TMEM158 (transmembrane protein 158)
- RRS1 (regulator of ribosome synthesis 1)
- EMP1 (epithelial membrane protein 1)
- NXT1 (nuclear transport factor 2 like export factor 1)
- SATB1 (SATB homeobox 1)
- PFKFB3 (6-phosphofructo-2-kinase/fructose-2,6-biphosphatase 3)
- NOP16 (NOP16 nucleolar protein)
- TIPARP (TCDD inducible poly(ADP-ribose) polymerase)
- GLIPR1 (GLI pathogenesis related 1)
- BHLHE40 (basic helix-loop-helix family member e40)
- HMGCS1 (3-hydroxy-3-methylglutaryl-CoA synthase 1)
- HSPA1A (heat shock protein family A (Hsp70) member 1A)
- POLR1C (RNA polymerase I and III subunit C)
- F3 (coagulation factor III, tissue factor)
- DHRS2 (dehydrogenase/reductase 2)
- PHLDA1 (pleckstrin homology like domain family A member 1)
- PLAUR (plasminogen activator, urokinase receptor)
- EGR1 (early growth response 1)
- DNAJA1 (DnaJ heat shock protein family (Hsp40) member A1)
- JUN (Jun proto-oncogene, AP-1 transcription factor subunit)
- SRSF2 (serine and arginine rich splicing factor 2)
- GTPBP4 (GTP binding protein 4)
- LIF (LIF interleukin 6 family cytokine)
- CDC25A (cell division cycle 25A)
- ADRB2 (adrenoceptor beta 2)
- CCND2 (cyclin D2)
- CCND1 (cyclin D1)
- ACTN1 (actinin alpha 1)
- HES1 (hes family bHLH transcription factor 1)

Gene list: LJP006 MCF10A 3H-PI-103-10
